BG-1020
Homo sapiens, Enrichr library LINCS L1000 Chem Pert Consensus Sigs

Set type: genes differentially expressed after treatment with a drug or compound
Resource: https://maayanlab.cloud/sigcom-lincs/#/Download

Up-regulated or higher (245):
WFDC2 MLXIP IPO13 SELENOW PIK3CB CASP2 RNF167 TJP2 ZNF395 IVNS1ABP GPRC5B PTGER3 SHC1 LGALS2 CD37 DNM1L RPL10 TGFBI ELK3 ST3GAL6 CAPN2 MECOM CHN1 SMAD6 REEP1
ITGA6 POLR1C NME4 TNFSF4 RTN1 SRSF4 PPOX BAD MMP8 HOXC6 HOXB6 PDGFC SMURF2 UBE2C PPP1R1A FNDC3B SPIN1 WDR26 WFDC1 FILIP1L VCAM1 ITGA4 LDHB LAMC2 UBR4
SMTN ME2 SORL1 RTP4 HLA-DQB1 LRIG1 CLDN10 CXCL10 UTRN BCHE ABCC3 MIA CPA1 C1RL CKB BPHL GRK2 GYPC PRSS1 ARHGAP29 KLHDC2 PPP6C PFKP ARPP19 HOXB7
RDX IDH3B FOXO1 ABCG1 ATG3 TUBB6 POU4F1 PPFIBP1 HMG20B GAS7 IL1RAP PANK2 THBS1 FAM13A TBL1XR1 CBR3 ANTXR1 PLOD2 C2CD2 SLC2A5 LPAR6 FPGS FBN2 FGL2 ZMYND8
DDX3Y CENPF CALD1 MSLN CCND2 CEMIP2 SCRG1 FAM120A ALDH8A1 IFIT1 LGR5 ANXA10 GNA13 ASPA UBA6 LAMB1 ARHGAP15 GALNT2 LIMD2 DCTN3 GNAS PNLIP RNF114 RABGAP1 SERPINA5
RABGAP1L STUB1 NFAT5 B4GALT5 TIMP3 TLN1 RNF138 MAPK1 DENND3 DMXL2 GATM DNAJA3 MYO10 CRKL PKD2 CENPU EFHC2 ISLR GALNT11 PRKCB EIF5A CTNND1 MICALL2 PSCA COL9A3
APOLD1 COL15A1 FXYD2 NPY PLA2G1B CXCL11 IFI44L GRHPR ANPEP TACSTD2 EHHADH CTSH UPK1B TACC3 BST2 PRAME ANXA3 DAPK1 USP34 NCKAP1L CAPZB CIAO3 KCNK3 PLEKHB1 HMGN3
TXNIP ADGRG6 PBLD TIMM9 EMX2 SLC25A36 SNX3 NFIB COL10A1 GRB7 SHB PRSS21 TSPAN12 COL4A5 ALOX5 VNN1 SLC3A1 DAZAP2 GUCY1A1 GANAB ARF3 KRT7 ARHGDIB CYTL1 TKTL1
ZBED1 PGAM1 LDLRAD4 PROM1 IGLL1 CYREN TPPP3 TRAF3IP2 TRIP12 ARHGEF6 NPIPB3 SPARC COMT COG7 RNF128 UBAP2 KIF14 ID3 STAB1 KDM5D SLC44A4 CD200 VANGL1 CTBP2 NACC2
RIPK4 TMEM51 FAM149A PDE4B CAV2 FZD7 CTDSPL CLEC5A BTBD3 LGR4 NVL COL11A1 NMI PBXIP1 TRIM14 TNIK VPS37B TRIM13 TRIP6 COQ8A

Down-regulated or lower (246):
P2RX5 ANXA5 MUC5B SLC5A6 SLC1A1 ANXA1 HDGFL3 FMOD RBBP8 NFKBIB S100A10 ESR1 CRABP2 MT1H ATP6V1D GSTA4 KCNJ2 KRT8 FBLN1 HOMER1 COL6A3 PLIN1 CCNB1 PIP PI3
HAPLN1 STC1 HERPUD1 MT1X FASN PTX3 CEMIP SATB2 SELENBP1 SERPINB3 SERPINA1 VEGFD TSPAN13 POU2AF1 DSG3 LXN AKR1C1 DNAJB6 TF AKR1B10 LEF1 GGH PIK3C2B GZMB MRPS30
EEF1A2 SPRY2 AACS XPOT CFD PLA2G2A PCDH9 MLPH FABP5 STX1A CA4 RRP12 MFAP2 PUDP GATA3 ASS1 HK2 TPBG SERPINA3 OPN3 SCGB2A1 LGALS3 FKBP11 AGA ASNS
BASP1 KRT20 CLU SLC30A1 RETSAT DHCR24 PDGFD MAOA TTR LCK MT1E TM4SF1 NUDT11 TPD52 CHAC1 MDFIC SPP1 CHRDL1 CRK BAG3 CLCA4 CRABP1 MTHFD2 MT1HL1 AASDHPPT
SLC7A5 LMCD1 PKIA VOPP1 INHBB IGFBP4 CEACAM6 SFRP4 MZB1 PJA1 RCN1 ACKR1 MMD FKBP10 CD38 CLDN8 TFF1 IRF8 ADIRF MAGEH1 TMEM14A KRT19 DDX21 NTRK2 NID2
PDGFRL MSANTD2 GULP1 DUSP5 MTA1 DCPH1 CIDEC PRDX4 AVL9 DDIT4 PTP4A2 SPINK1 SPRR2B TRIM29 SPINK5 HBB CHI3L1 CD320 CEACAM7 MAFB JCHAIN SLC39A6 CCRL2 HPGD PTPRN2
SERPINB4 SLC26A3 DEFB4A EMP1 CFB SELENOP XBP1 SPRR1A BLVRB DPP4 SLC7A11 KRT16 TRIM36 AHNAK MT2A GCLM KRT18 STC2 ATP8A1 CHEK1 CXCL8 ALG8 S100A7 CDC25B LGMN
IGFBP6 SMAP1 APOD FGA SEH1L RGS5 CXCL5 APOA1 S100A9 SCD ARCN1 CDO1 CXCL12 NMNAT2 ACAT2 CEACAM5 MAGED1 NRCAM CXCL14 PDIA6 AKR1C2 NTS CYB5A NPRL2 THBS4
TMEM38B LY96 AKAP12 SKAP2 UBQLN2 KRT23 ALDH5A1 ACAA2 PLS3 COL14A1 SLC1A5 UGT2B28 HMOX1 TFF3 HACD2 PRF1 DBI ITGAL ROBO1 CD36 P3H2 SLC7A1 TCF7 ARL4A GCNT3
ALCAM MYOF TTC39A FSD1 FAH FGG KRT15 SVEP1 STT3A SLC19A2 TFPI MAGED2 SERPINB1 GPRC5A COL6A1 GPX2 COL6A2 MTERF3 CA12 LBH GLA
